Organism: Rattus norvegicus
Source: Enrichr library TG GATES 2020
Set type: genes differentially expressed in rat or human cells and tissues after a compound
Resource: https://toxico.nibiohn.go.jp/english/

Genes (37):
Pnpla3, Zfp354a, Rec114, Nim1k, Tkfc, Foxh1, Crebl2, Clec2d2l2, Enc1, Abcg5, Gck, Rpp38, Hook3, Lrtm2, Akr1c1, Crot, Aldh1a1, Ugt2b, Oas1a, Rbp1, Ugt2b1, Gsta3, Pdpk1, Sppl2a, Robo2,
Nedd9, Prcp, Nupr1, Fzd1, Il13ra2, Cyp1a2, Osbpl3, Prrt4, Dnajb6, Cds1, Me1, Jund

Gene set: 3d CIM
